Organism: Homo sapiens
Source: Harmonizome dataset CMAP Signatures of Differentially Expressed Genes for Small Molecules
Set type: small molecule perturbation
Association: gene-small molecule associations by differential expression of gene following small molecule perturbation
Measurement: gene expression by microarray

Increased expression (98):
- ACOX1 (acyl-CoA oxidase 1)
- ADAM2 (ADAM metallopeptidase domain 2)
- ADGRE3 (adhesion G protein-coupled receptor E3)
- AHSP (alpha hemoglobin stabilizing protein)
- ANGPTL2 (angiopoietin like 2)
- APAF1 (apoptotic peptidase activating factor 1)
- APBA2 (amyloid beta precursor protein binding family A member 2)
- APOBEC1 (apolipoprotein B mRNA editing enzyme catalytic subunit 1)
- APOBEC2 (apolipoprotein B mRNA editing enzyme catalytic subunit 2)
- ASIC4 (acid sensing ion channel subunit family member 4)
- ATF5 (activating transcription factor 5)
- AZGP1 (alpha-2-glycoprotein 1, zinc-binding)
- CACNB1 (calcium voltage-gated channel auxiliary subunit beta 1)
- CALCR (calcitonin receptor)
- CARTPT (CART prepropeptide)
- CD48 (CD48 molecule)
- CD86 (CD86 molecule)
- CEACAM3 (CEA cell adhesion molecule 3)
- CFHR4 (complement factor H related 4)
- CHD5 (chromodomain helicase DNA binding protein 5)
- CHRNA10 (cholinergic receptor nicotinic alpha 10 subunit)
- COL4A1 (collagen type IV alpha 1 chain)
- COLEC12 (collectin subfamily member 12)
- CXCR2 (C-X-C motif chemokine receptor 2)
- DAAM2 (dishevelled associated activator of morphogenesis 2)
- DCTN1 (dynactin subunit 1)
- DCTN2 (dynactin subunit 2)
- DGCR5 (DiGeorge syndrome critical region gene 5)
- DIAPH2-AS1 (DIAPH2 antisense RNA 1)
- DUOX2 (dual oxidase 2)
- EVA1B (eva-1 homolog B)
- EXOSC2 (exosome component 2)
- FAM124B (family with sequence similarity 124 member B)
- FBLN1 (fibulin 1)
- FEZ1 (fasciculation and elongation protein zeta 1)
- FRMPD1 (FERM and PDZ domain containing 1)
- FSTL3 (follistatin like 3)
- GAST (gastrin)
- GRIP2 (glutamate receptor interacting protein 2)
- HHLA1 (HHLA1 neighbor of OC90)
- HNRNPDL (heterogeneous nuclear ribonucleoprotein D like)
- HSF4 (heat shock transcription factor 4)
- ID4 (inhibitor of DNA binding 4)
- IGLV3-19 (immunoglobulin lambda variable 3-19)
- IL1RAP (interleukin 1 receptor accessory protein)
- ING4 (inhibitor of growth family member 4)
- INHA (inhibin subunit alpha)
- IRF2BP1 (interferon regulatory factor 2 binding protein 1)
- KCND3 (potassium voltage-gated channel subfamily D member 3)
- KIR2DL1 (killer cell immunoglobulin like receptor, two Ig domains and long cytoplasmic tail 1)
- KIR2DL3 (killer cell immunoglobulin like receptor, two Ig domains and long cytoplasmic tail 3)
- KSR1 (kinase suppressor of ras 1)
- LHX2 (LIM homeobox 2)
- LILRA6 (leukocyte immunoglobulin like receptor A6)
- LY6G6C (lymphocyte antigen 6 family member G6C)
- MAF (MAF bZIP transcription factor)
- MLLT10 (MLLT10 histone lysine methyltransferase DOT1L cofactor)
- MLXIP (MLX interacting protein)
- MMP25 (matrix metallopeptidase 25)
- MTCP1 (mature T cell proliferation 1)
- MTHFR (methylenetetrahydrofolate reductase)
- MUC5AC (mucin 5AC, oligomeric mucus/gel-forming)
- NDRG2 (NDRG family member 2)
- NECTIN1 (nectin cell adhesion molecule 1)
- NPY2R (neuropeptide Y receptor Y2)
- OCLM
- PALM (paralemmin)
- PDE4A (phosphodiesterase 4A)
- PLSCR2 (phospholipid scramblase 2)
- PLXNA2 (plexin A2)
- PPEF1 (protein phosphatase with EF-hand domain 1)
- PRDM1 (PR/SET domain 1)
- PSG3 (pregnancy specific beta-1-glycoprotein 3)
- PSG4 (pregnancy specific beta-1-glycoprotein 4)
- PSMB1 (proteasome 20S subunit beta 1)
- RBFOX1 (RNA binding fox-1 homolog 1)
- RTCA (RNA 3'-terminal phosphate cyclase)
- RYR1 (ryanodine receptor 1)
- SCRG1 (stimulator of chondrogenesis 1)
- SH3PXD2A (SH3 and PX domains 2A)
- SNX1 (sorting nexin 1)
- SPAG6 (sperm associated antigen 6)
- SPDEF (SAM pointed domain containing ETS transcription factor)
- SPTB (spectrin beta, erythrocytic)
- TAPBP (TAP binding protein)
- TMT1A (thiol methyltransferase 1A)
- TRIM10 (tripartite motif containing 10)
- TRIM29 (tripartite motif containing 29)
- TRMT1 (tRNA methyltransferase 1)
- TRPM3 (transient receptor potential cation channel subfamily M member 3)
- TSNAXIP1 (translin associated factor X interacting protein 1)
- UBA7 (ubiquitin like modifier activating enzyme 7)
- UBOX5 (U-box domain containing 5)
- UTP14A (UTP14A small subunit processome component)
- VEGFB (vascular endothelial growth factor B)
- XRCC4 (X-ray repair cross complementing 4)
- YOD1 (YOD1 deubiquitinase)
- ZMIZ2 (zinc finger MIZ-type containing 2)

Decreased expression (100):
- TMEM53 (transmembrane protein 53)
- ITGA3 (integrin subunit alpha 3)
- GNA15 (G protein subunit alpha 15)
- PLCB3 (phospholipase C beta 3)
- QPCT (glutaminyl-peptide cyclotransferase)
- CDK20 (cyclin dependent kinase 20)
- TFAP4 (transcription factor AP-4)
- CRY2 (cryptochrome circadian regulator 2)
- NKAIN1 (sodium/potassium transporting ATPase interacting 1)
- SLC20A2 (solute carrier family 20 member 2)
- LOC202181
- CYP4F11 (cytochrome P450 family 4 subfamily F member 11)
- PRPH (peripherin)
- ZNF750 (zinc finger protein 750)
- DSCAM (DS cell adhesion molecule)
- COPZ2 (coat protein complex I subunit zeta 2)
- ALOX15 (arachidonate 15-lipoxygenase)
- CBL (Cbl proto-oncogene)
- ARHGDIB (Rho GDP dissociation inhibitor beta)
- OR1D2 (olfactory receptor family 1 subfamily D member 2)
- TFF2 (trefoil factor 2)
- RNF39 (ring finger protein 39)
- CHRM3 (cholinergic receptor muscarinic 3)
- NEK11 (NIMA related kinase 11)
- RPL23AP32 (ribosomal protein L23a pseudogene 32)
- CYP20A1 (cytochrome P450 family 20 subfamily A member 1)
- AUTS2 (activator of transcription and developmental regulator AUTS2)
- SLIT2 (slit guidance ligand 2)
- FGD1 (FYVE, RhoGEF and PH domain containing 1)
- EPN1 (epsin 1)
- RFXAP (regulatory factor X associated protein)
- MYL5 (myosin light chain 5)
- ARID3B (AT-rich interaction domain 3B)
- CLGN (calmegin)
- PRSS16 (serine protease 16)
- LRRC61 (leucine rich repeat containing 61)
- TNS2 (tensin 2)
- ZNF286A (zinc finger protein 286A)
- F2R (coagulation factor II thrombin receptor)
- MFAP2 (microfibril associated protein 2)
- ERN2 (endoplasmic reticulum to nucleus signaling 2)
- ZNF747 (zinc finger protein 747)
- CNR2 (cannabinoid receptor 2)
- LONRF3 (LON peptidase N-terminal domain and ring finger 3)
- IL2RB (interleukin 2 receptor subunit beta)
- RUNDC3B (RUN domain containing 3B)
- GJA8 (gap junction protein alpha 8)
- PRB3 (proline rich protein BstNI subfamily 3)
- MAP3K20 (mitogen-activated protein kinase kinase kinase 20)
- ZNF324 (zinc finger protein 324)
- DNAJA4 (DnaJ heat shock protein family (Hsp40) member A4)
- ZNF862 (zinc finger protein 862)
- RHOBTB2 (Rho related BTB domain containing 2)
- SLC7A2 (solute carrier family 7 member 2)
- DEAF1 (DEAF1 transcription factor)
- SCD5 (stearoyl-CoA desaturase 5)
- SCARA3 (scavenger receptor class A member 3)
- SPRY2 (sprouty RTK signaling antagonist 2)
- ZNF304 (zinc finger protein 304)
- MAL (mal, T cell differentiation protein (MAL blood group))
- CHKB (choline kinase beta)
- VASH2 (vasohibin 2)
- CD34 (CD34 molecule)
- CLBA1 (clathrin binding box of aftiphilin containing 1)
- GSTT4 (glutathione S-transferase theta 4)
- GMPR (guanosine monophosphate reductase)
- POU4F2 (POU class 4 homeobox 2)
- MED15 (mediator complex subunit 15)
- KCTD17 (potassium channel tetramerization domain containing 17)
- RASSF8 (Ras association domain family member 8)
- HOXC4 (homeobox C4)
- HMOX1 (heme oxygenase 1)
- PTK6 (protein tyrosine kinase 6)
- TRIM36 (tripartite motif containing 36)
- LZTS3 (leucine zipper tumor suppressor family member 3)
- NPL (N-acetylneuraminate pyruvate lyase)
- FURIN (furin, paired basic amino acid cleaving enzyme)
- BFSP1 (beaded filament structural protein 1)
- LINC00597 (long independently transcribed non-coding RNA 597)
- PHEX (phosphate regulating endopeptidase X-linked)
- PIDD1 (p53-induced death domain protein 1)
- CPSF7 (cleavage and polyadenylation specific factor 7)
- PRR4 (proline rich 4)
- PRELID3A (PRELI domain containing 3A)
- NEAT1 (nuclear paraspeckle assembly transcript 1)
- GAREM1 (GRB2 associated regulator of MAPK1 subtype 1)
- MALL (mal, T cell differentiation protein like)
- KCNK12 (potassium two pore domain channel subfamily K member 12)
- TMEM158 (transmembrane protein 158)
- MRNIP (MRN complex interacting protein)
- ZNF350 (zinc finger protein 350)
- ARHGEF17 (Rho guanine nucleotide exchange factor 17)
- F3 (coagulation factor III, tissue factor)
- ADTRP (androgen dependent TFPI regulating protein)
- H4C5 (H4 clustered histone 5)
- PPT2 (palmitoyl-protein thioesterase 2)
- KANSL1L (KAT8 regulatory NSL complex subunit 1 like)
- MTHFD2L (methylenetetrahydrofolate dehydrogenase (NADP+ dependent) 2 like)
- SH2D4A (SH2 domain containing 4A)
- TOM1 (target of myb1 membrane trafficking protein)

Gene set: clenbuterol-5631
